Gene list: P14 Brain Prmt5 Olig2-Cre GSE116242 1
Species: Mus musculus
Database: Enrichr library RNAseq Automatic GEO Signatures Mouse
Study: GSE116242
Set type: genes differentially expressed between conditions of a GEO RNA-seq study

Up-regulated or higher (250):
1810010H24Rik, Acaa2, Acsf2, Adamts10, Aifm3, Ak7, Aldh1a2, Alpl, Als2cl, Amy1, Angptl4, Hap1, Apoa1, Apoe, Appl2, Arhgef16, Arhgef40, As3mt, Asb4, Ass1, Atp5mj, Avp, Avpr1a, Baiap3, Banf1,
BC064078, Bgn, Bmp7, Brs3, C4b, Cacng5, Calb2, Calcr, Carmil3, Casp1, Castor1, Cbs, Cchcr1, Ccl11, Cdca3, Cdkn1a, Celf6, Clic1, Clybl, Col13a1, Col15a1, Col18a1, Col1a1, Col1a2, Col28a1,
Col3a1, Col4a1, Col4a2, Col4a5, Col4a6, Col5a2, Col6a2, Col6a3, Col7a1, Colec12, Copz2, Coxfa4l2, Cped1, Crabp1, Creb3l1, Crhr2, Csrp2, Cst3, Ctxn2, Cul7, Cxcl12, Cyp1b1, D630003M21Rik, Dbi, Dbx2,
Dcn, Ddo, Dgat1, Dlk1, Dnai1, Dnajc9, Drc12, Dsg1c, Ecel1, Ecsit, Eda2r, Edn3, Efcab15, Efhc1, Egfl6, Emilin1, Emp1, Emp3, Enpp1, Ephx1, Epx, Eva1b, Evc, Fam131c, Fbln1,
Fbln2, Fbn2, Fcgrt, Fezf1, Fgfr1, Fkbp10, Fmnl3, Foxf2, Foxs1, Frem1, Fstl1, Gabre, Gbp3, Gbp7, Gins2, Glipr2, Gm3468, Gm4353, Gm43941, Gm6548, Gm7658, Gpc3, Gprasp2, Gpx3, Gpx8,
Grin2c, Gstt1, Gtf2ird1, Gtse1, H2az2, Heyl, Hhatl, Hmgb2, Hmgcs2, Idh2, Ifitm2, Ifitm3, Igfbp2, Ighg2c, Il13ra1, Il33, Inafm1, Islr, Itih5, Kdelr3, Kif20a, Krt17, Lama1, Lamb1, Lamb2,
Lamtor3l, Lbhd2, Lgals1, Lgr6, Loxl2, Lrrc17, Lrrc32, Lrrc71, Lrrc9, Lum, Gck, Mdk, Mfap2, Mgst1, Mmp11, Mnmip1, Mrc2, Mrpl23-ps1, Msantd2, Mthfd2l, Mxra8, Mybl2, Nat8, Nat8f4, Nfatc2,
Nkd2, Nkx2-1, Nnat, Nrsn2, Nts, Nupr1, Oasl2, Mia, Oxt, Pcolce, Pdcd5-ps, Pdgfrl, Pdlim3, Phf21b, Pla2g5, Plcd4, Pld2, Pmel, Pnoc, Postn, Ppcs, Ppp2r3d, Prodh, Rarres2, Rbp1,
Rcn3, Rdh10, Resp18, Rgs10, RP23-325D10.3, RP24-160I20.1, Rrm2, Rspo1, S100a6, Samd7, Sarnp, Sema3f, Serhl, Serpinf1, Serping1, Serpinh1, Slc10a4, Slc18a3, Slc1a5, Slc25a28, Slc29a1, Slc38a3, Slc6a13, Slirp, Snorc,
Spint2, Sstr5, Stk33, Svil, Tbx18, Tekt1, Tfap2c, Tgfbi, Tlr12, Tmem130, Tmem212, Tmem91, Tmsb10, Tox2, Trh, Txnip, Uaca, Ucn3, Uhrf1, Vim, Vwa5b1, Xlr3a, Zc3hav1, Zcchc12, Zfp57

Down-regulated or lower (250):
Aatk Abl1 Abtb2 Acsl1 Acss2 Adam9 Adamts4 Ado Alox5 Anks1b Arhgap23 Arhgef10 Arpc1b Arsb Aspa Atp10b Bace1 Bcan Bcas1 Bfsp2 Bmp4 Btbd16 Ca14 Capn5 Card19
Caskin2 Casr Ccnyl1 Cd9 Cdk18 Cemip2 Cers2 Chst3 Cilk1 Cldn11 Cldn14 Clgn Cmtm5 Cnksr3 Cpm Cpox Cspg4 Cyp51 Ddr1 Desi1 Dhcr24 Dio2 Dmrta1 Dock10 Dusp15
Efcab14 Ell2 Elovl1 Elovl7 Eml1 Enpp2 Enpp4 Enpp6 Epb41l2 Epn2 Erbb3 Ermn Etv6 Evi2a Fa2h Fbxo32 Fdps Fhl3 Frmd4a Frmd8 Fyn Gal3st1 Galnt6 Gamt Gjb1
Gjc2 Gjc3 Gltp GM15440 Gng12 Gnptab Golga7 Gpr17 Gpr37 Gpr62 Gramd2b Grb14 Gsn Hmgcs1 Idi1 Il12rb1 Il1rap Il23a Inava Inppl1 Insc Itgb4 Itpr2 Jam3 Kank1
Kif19a Klhl2 Kmt5a Kndc1 Ldaf1 Ldlr Lima1 Lims2 Llgl1 Lpar1 Lss Mal Map6d1 Marchf8 Mcam Mex3b Micall1 Mobp Mog Mpzl1 Mag Mycl Myo1d Myrf Ndrg1
Neu4 Nfasc Nfe2l3 Nipal4 Nkx2-2 Nkx6-2 Nod1 Npc1 Cnp Olig1 Olig2 Opalin Otud7b Pacs2 Padi2 Pak4 Parvb Pcdhgb1 Pde8a Pdgfra Pdlim2 Peli1 Phldb1 Piga Pim3
Pla2g4a Plat Pld1 Plekha1 Plekhb1 Plekhg1 Plekhg3 Plekhh1 Pllp Plp1 Plxnb3 Ppfibp1 Ppp1r14a Prex1 Mbp Prkcq Prom1 Prr18 Prr5l Pus7 Pxdc1 Qki Rab33a Rab7b Rap1a
Rap2a Rapgef5 Rasgef1b Rassf10 Rell1 Rhog Rnf122 Rnf13 Rras2 S100a1 S1pr5 Samd4b Satb2 Secisbp2l Sema3d Sema4d Sema6a Serinc5 Sgk1 Sh3bp4 Sh3gl3 Sirt2 Slain1 Slc12a2 Slc22a23
Slc44a1 Slc45a3 Smad7 Smco3 Snx18 Snx22 Sox10 Sox6 Sox8 Specc1 Srpk3 Sstr1 Strn Stxbp3 Sulf2 Susd5 Syde2 Taldo1 Tfeb Tlcd3a Tm7sf3 Tmbim1 Tmcc3 Tmeff2 Tmem123
Tmem125 Tmem141 Tmem163 Tmem278 Tmem63a Tmem98 Tnni1 Tnr Tns3 Tppp Traf4 Trf Trim13 Trim59 Trp53inp2 Tspan15 Tspan2 Ugt8a Usp25 Ust Wipf1 Wscd1 Ypel2 Zdhhc9 Zfp488
